# DG-041

Organism: Homo sapiens
Source: Enrichr library LINCS L1000 Chem Pert Consensus Sigs
Set type: genes differentially expressed after treatment with a drug or compound
Resource: https://maayanlab.cloud/sigcom-lincs/#/Download

Up-regulated or higher (233):
SRPRB, POU2AF1, DDX3Y, PXDC1, AIMP2, EIF2AK3, GSPT2, SLC38A2, ARF4, MRPS35, SRP72, SRSF7, CCR2, DHDDS, DDX18, GDF15, IGFBP1, PGM3, QPCT, ATF4, ARHGAP29, TMEM214, TSPYL5, USO1, NANS,
ALDH1A1, SLC7A5, LCN2, MED8, SLC1A5, COPG1, DLK1, CBS, KDM5D, CXCL2, EIF2B3, SLC1A4, SRP54, ARMCX2, EIF5B, CDC20, ASCC3, PYGB, IRF4, IGFBP4, JUN, ICAM2, TGDS, GPRC5A, USP1,
CD38, PUM3, NEBL, LRRC59, SPINT2, SLC3A2, TPD52L1, IBTK, ASS1, ADK, MZB1, MAGED1, NOL6, DDIT4, CENPU, TBL2, SLC25A46, LTF, SHB, KDELR2, MAD2L1, TLR4, ODC1, OLFM4, FAR2,
DDIT3, TTC19, KRCC1, DUOX2, TNFRSF12A, ZFAND1, ARMCX6, XBP1, CEMIP, TFRC, PYROXD1, TNFRSF17, ETNK1, KDELR3, EIF4EBP1, PHLDA2, CHIT1, ALOX5, CYP1B1, CNDP2, NOC3L, TENT5C, SLC38A1, JCHAIN, KRT15,
SERPINE2, SLC17A9, EIF2S2, GABRP, PRSS3, CREB3L2, FKBP14, YIF1A, TCEA1, DNAJC10, COBLL1, GADD45A, TIMM9, COPS3, PYCR1, FKBP11, CPA3, FXYD5, PSMG1, GNL2, RPS4Y1, MYBL1, STC2, PLAAT3, CEBPG,
GTPBP8, SDF2L1, DPH2, ALDH2, PTX3, SLAMF7, SHMT2, DNALI1, SEC31A, NME1, AGR2, G0S2, SSR1, FICD, GFPT1, APOBEC3B, CXCL8, ARL1, XPOT, CAPN2, DXO, TRIB3, RBM3, KRT19, TMEM39A,
RRP12, ECD, PSPH, CEBPZ, FHL2, NUPR1, LACTB2, UBA5, GOT1, LRRC8D, KCNJ16, COG5, GOLT1B, SCYL3, ARFGAP3, ZNF451, IFRD1, RPL10, PSAT1, TTC27, MRPS10, EREG, PAK1IP1, TXNDC9, KYAT3,
SMAD3, CCND2, PCK2, PDGFRA, MMP7, MET, SEC23A, HMBS, GOLGA5, LONP1, SEC24D, PMM2, BHLHE41, MOCOS, FAM216A, RPA2, MANSC1, TFF1, EIF1AY, HSPB6, CCND3, FIS1, CCL2, TFB2M, RARRES1,
EIF5A, SEC13, GALNT3, CCL20, ACBD3, UGT2B17, SLC7A1, ZNHIT6, HERPUD1, DAP, CXCL1, LMO3, HSPA13, UROD, LUM, RIOX2, IFT57, FTSJ1, LXN, CTH, LDHB, MTHFD2, MS4A1, PHGDH, ASNS,
CHAC1, CLINT1, EEF1A2, MTRR, TM4SF1, LTN1, TPD52, UCHL3

Down-regulated or lower (248):
A2M, ABCA8, ABHD2, ABHD3, ABHD4, ACKR3, ACVR1B, ADCY9, ADD3, AK4, AKR1B10, AKR1C1, AKR1C2, AKR1C3, AKR7A2, ANGPTL2, APLP2, AQP3, ARHGEF40, ARID4B, ARL6IP5, ASAH1, ATF5, ATP6AP1, B4GALT5,
B4GAT1, BAG3, BCAP31, BCHE, BCL3, C1QTNF3, C1R, C1S, CA12, CA2, CALD1, CBR3, CCL5, CD36, CD93, CDC25A, CELSR2, CEMIP2, CEP68, CGA, CLEC2B, CLU, COL15A1, COL18A1, COL4A1,
COL4A2, COL4A5, COL4A6, COL7A1, COX6C, CPS1, CRISP3, CRK, CSNK1E, CSRP2, CST7, CTSA, CTSV, CTSW, CXCL14, CYTH1, DENND5A, DIO2, DLX2, DNAJB1, DSTN, DUSP7, EDNRA, EDNRB, EFNA1,
EGLN1, EIF4EBP2, EMP2, EPHX1, ERG28, F2R, FAM53C, FASTKD5, FCGR3B, FGFR1, FGFR3, FGFR4, FGL2, FKBP1B, FN1, FOXN3, FOXO4, FZD10, FZD7, GAS2L1, GATM, GLA, GLUL, GM2A, GNAL,
GNLY, GNS, GPR137B, GSTA1, HADHB, HBP1, HERC5, HEY1, HIP1, HMOX1, HNRNPH2, HOMER1, HOXC6, HSD17B11, HSPA1A, HSPA2, HSPA8, HSPB8, HYAL2, ID3, IDI1, IFIT3, IGF2BP3, IMPA2, IP6K2,
KANK2, KDM3A, KEAP1, KIAA0232, KLF11, KLF13, KLHL21, LAMP1, LBH, LGALS3BP, LMO2, MAFB, MARCKSL1, MATN2, MBOAT7, MBP, MEIS2, MEX3D, MKNK2, MLLT11, MMP11, MMP9, MN1, MPPED2, MTUS1,
MXI1, MYLIP, MYLK, NDRG1, NID1, NOTCH3, NPC1, NPC2, NQO1, NXT2, OLFM1, OLFML2A, OLFML2B, OPN3, PANX1, PBX3, PCGF3, PCOLCE2, PCYOX1, PDZD2, PDZK1, PIGG, PIK3R3, PLA2G15, PLCB3,
PLEKHA5, PLPP1, PLXDC1, PNMA1, PODXL, POLR1D, PPBP, PRDX1, PRR5L, PRRC2B, PTCH1, PTPRE, PUM1, RALBP1, RASA4, RASSF2, RBMS1, RCN2, RERE, RNF38, RNF44, RSRP1, RUNX3, RXRA, RYBP,
SCD, SCPEP1, SDC3, SEMA3F, SERPINB3, SERPINB4, SERPING1, SERPINI1, SESN1, SLC1A3, SLC6A8, SLC9A6, SMAD7, SORL1, SOWAHC, SPARCL1, SPOCK1, SPRY4, STC1, STOM, STX3, SUPV3L1, TBC1D8, TFPI, THBD,
THBS4, TICAM1, TKTL1, TLE1, TMEM14A, TMEM164, TNFSF10, TPP1, TSPAN3, TSPAN7, TUBB2A, TXN, VGLL4, WASL, YES1, ZC3HAV1, ZCCHC14, ZCCHC2, ZFP36, ZFP36L1, ZKSCAN1, ZNF185, ZNF264
